# S0-EE-Y6LH_10uM

Organism: Homo sapiens
Source: Harmonizome dataset NIBR DRUG-seq U2OS MoA Box Gene Expression Profiles
Set type: drug perturbation
Association: gene-drug perturbation associations by differential expression of gene following drug perturbation
Measurement: gene expression by RNA-seq

Dose=10uM, PF 6767832, M1 postive allosteric modulator targeting CHRM1 (Novartis, 118663155)

Increased expression (16):
- S100A6 (S100 calcium binding protein A6)
- RPS15 (ribosomal protein S15)
- APRT (adenine phosphoribosyltransferase)
- S100A2 (S100 calcium binding protein A2)
- COX6B1 (cytochrome c oxidase subunit 6B1)
- RPL37A (ribosomal protein L37a)
- SSR4 (signal sequence receptor subunit 4)
- ROMO1 (reactive oxygen species modulator 1)
- SNRPD2 (small nuclear ribonucleoprotein D2 polypeptide)
- CEBPB (CCAAT enhancer binding protein beta)
- KRT17 (keratin 17)
- COX8A (cytochrome c oxidase subunit 8A)
- RPS27 (ribosomal protein S27)
- MFAP2 (microfibril associated protein 2)
- MDK (midkine)
- MACROD2 (mono-ADP ribosylhydrolase 2)

Decreased expression (3):
- GDE1 (glycerophosphodiester phosphodiesterase 1)
- RRM2 (ribonucleotide reductase regulatory subunit M2)
- RPL9 (ribosomal protein L9)

Link: https://pubchem.ncbi.nlm.nih.gov/compound/118663155
